Set: ULK-101_HT-29
Species: Homo sapiens
Database: Harmonizome dataset Tahoe Therapeutics Tahoe 100M Perturbation Atlas
Description: ULK-101 perturbation in HT-29 cell line (Tahoe Therapeutics)
Set type: drug perturbation
Association: gene-drug perturbation associations by differential expression of gene following drug perturbation
Measurement: gene expression by RNA-seq

Increased expression (100):
- LMO7 (LIM domain 7)
- HSP90B1 (heat shock protein 90 beta family member 1)
- FTL (ferritin light chain)
- PABPC1 (poly(A) binding protein cytoplasmic 1)
- TJP1 (tight junction protein 1)
- PITPNC1 (phosphatidylinositol transfer protein cytoplasmic 1)
- GAPDH (glyceraldehyde-3-phosphate dehydrogenase)
- IGF2BP2 (insulin like growth factor 2 mRNA binding protein 2)
- DNAJC3 (DnaJ heat shock protein family (Hsp40) member C3)
- PTPRK (protein tyrosine phosphatase receptor type K)
- TNFRSF21 (TNF receptor superfamily member 21)
- NPM1 (nucleophosmin 1)
- PDIA3 (protein disulfide isomerase family A member 3)
- HSPA5 (heat shock protein family A (Hsp70) member 5)
- B4GALT5 (beta-1,4-galactosyltransferase 5)
- RPS6 (ribosomal protein S6)
- CANX (calnexin)
- B2M (beta-2-microglobulin)
- ARHGAP29 (Rho GTPase activating protein 29)
- FOXP1 (forkhead box P1)
- ATP1B1 (ATPase Na+/K+ transporting subunit beta 1)
- TAX1BP1 (Tax1 binding protein 1)
- ATXN1 (ataxin 1)
- EXT1 (exostosin glycosyltransferase 1)
- AKAP13 (A-kinase anchoring protein 13)
- PTMA (prothymosin alpha)
- HSP90AB1 (heat shock protein 90 alpha family class B member 1)
- EPS8 (EGFR pathway substrate 8, signaling adaptor)
- GOLGA4 (golgin A4)
- RPLP0 (ribosomal protein lateral stalk subunit P0)
- RPS8 (ribosomal protein S8)
- RPS13 (ribosomal protein S13)
- LYZ (lysozyme)
- EGFR (epidermal growth factor receptor)
- CALR (calreticulin)
- NTN4 (netrin 4)
- SEC31A (SEC31 homolog A, COPII component)
- LIMA1 (LIM domain and actin binding 1)
- ARHGAP42 (Rho GTPase activating protein 42)
- NSMCE2 (NSE2 SUMO ligase component of SMC5/6 complex)
- PDIA4 (protein disulfide isomerase family A member 4)
- DST (dystonin)
- NFAT5 (nuclear factor of activated T cells 5)
- HDLBP (high density lipoprotein binding protein)
- HYOU1 (hypoxia up-regulated 1)
- GFPT1 (glutamine--fructose-6-phosphate transaminase 1)
- AFF1 (ALF transcription elongation factor 1)
- ATP2B1 (ATPase plasma membrane Ca2+ transporting 1)
- PDIA6 (protein disulfide isomerase family A member 6)
- ENO1 (enolase 1)
- UTRN (utrophin)
- MBNL2 (muscleblind like splicing regulator 2)
- GCC2 (GRIP and coiled-coil domain containing 2)
- KRT18 (keratin 18)
- HSPD1 (heat shock protein family D (Hsp60) member 1)
- PDE4D (phosphodiesterase 4D)
- ASTN2 (astrotactin 2)
- PGK1 (phosphoglycerate kinase 1)
- MYO1E (myosin IE)
- SIK3 (SIK family kinase 3)
- RPL27A (ribosomal protein L27a)
- TMC5 (transmembrane channel like 5)
- EIF1 (eukaryotic translation initiation factor 1)
- PCCA (propionyl-CoA carboxylase subunit alpha)
- RPL31 (ribosomal protein L31)
- AKAP9 (A-kinase anchoring protein 9)
- LDHA (lactate dehydrogenase A)
- PPP1R15A (protein phosphatase 1 regulatory subunit 15A)
- MTDH (metadherin)
- MLEC (malectin)
- RPL23 (ribosomal protein L23)
- PJA2 (praja ring finger ubiquitin ligase 2)
- RPS3 (ribosomal protein S3)
- PDE10A (phosphodiesterase 10A)
- TRAM1 (translocation associated membrane protein 1)
- RPS16 (ribosomal protein S16)
- KPNB1 (karyopherin subunit beta 1)
- ARPC2 (actin related protein 2/3 complex subunit 2)
- FNDC3A (fibronectin type III domain containing 3A)
- COPB1 (coat protein complex I subunit beta 1)
- RPLP1 (ribosomal protein lateral stalk subunit P1)
- RACK1 (receptor for activated C kinase 1)
- ERRFI1 (ERBB receptor feedback inhibitor 1)
- UBC (ubiquitin C)
- RPS12 (ribosomal protein S12)
- RPL7 (ribosomal protein L7)
- RPL7A (ribosomal protein L7a)
- TTC3 (tetratricopeptide repeat domain 3)
- ERBIN (erbb2 interacting protein)
- PDZD8 (PDZ domain containing 8)
- RPS23 (ribosomal protein S23)
- HM13 (histocompatibility minor 13)
- RPS25 (ribosomal protein S25)
- MYADM (myeloid associated differentiation marker)
- JMY (junction mediating and regulatory protein, p53 cofactor)
- LCOR (ligand dependent nuclear receptor corepressor)
- RPL12 (ribosomal protein L12)
- KLF5 (KLF transcription factor 5)
- S100A6 (S100 calcium binding protein A6)
- EIF3A (eukaryotic translation initiation factor 3 subunit A)

Decreased expression (100):
NDRG1, ADARB1, CYP3A5, HNRNPA2B1, SLC45A4, SAMD12, PRELID2, ACTN4, SLC2A1, INTS6, GMDS, VCL, TUFT1, IMMP2L, NAALADL2, DDX5, KRT8, CD55, ATAD2, TSC22D2, SEMA4B, AHNAK, RBM39, EZR, STK24,
MCL1, PLEC, SBF2, TRPS1, OGA, TRIO, SNTB1, ANXA2, FOXO3, MBD5, JUP, MYH9, TRIB1, HOXB3, GARS1, POLR2A, NFKBIZ, MYO18A, TNFRSF10B, IFRD1, CCNL1, FRY, ANXA11, GSN, SDCBP,
PCED1B, NAMPT, SQSTM1, LSR, EGR1, BAIAP2, LASP1, MYO1D, SMCHD1, KDM4B, SPTAN1, ASNS, SERTAD2, LNX2, SIPA1L3, NUP98, MTAP, ELF3, ITGB4, UBE2D3, LPP, ITPKC, NUFIP2, NCOA2, ANKRD10,
SH3BP2, GNGT1, RIPK1, USP53, CHKA, H1-0, PRKCE, ADD1, WDR1, HMGB1, IGF1R, ECT2, ITGB1, NECTIN2, SDC4, LMNA, ARHGAP26, HMGCS1, EZH2, PDE8A, ZBTB20, RNF213, GNAS, PPP1R10, CAPN8
